ERVK13-1-ASO_G0260565_AD_06-DEGs
Homo sapiens, Enrichr library FANTOM6 lncRNA KD DEGs

Set type: genes differentially expressed after knockdown, knockout, mutation or overexpression of the named gene
Resource: https://fantom.gsc.riken.jp/6/

Down-regulated or lower (10):
COPG2, SVIL-AS1, UCHL1, SENP6, XPR1, MTHFD1L, TRIM37, MYCBP2, ALAD, APCDD1L
